Organism: Homo sapiens
Source: Harmonizome dataset LINCS L1000 CMAP CRISPR Knockout Consensus Signatures
Set type: gene perturbation
Association: gene-gene associations by differential expression of gene A following perturbation of gene B
Measurement: gene expression by L1000 assay

Increased expression (249):
NT5E, FTH1, IER5, KRT23, IPO13, PLK2, PROM1, MAMLD1, AMIGO2, ZNF91, GADD45A, SNCA, CRYAB, AREG, DKK1, DNMT3A, LCN2, BTG1, CALB1, HMOX1, SERPINB2, SCGB2A1, CNOT4, WASL, RND3,
CA12, RPS27L, WSB1, SGCE, FNDC3B, S100A9, PTHLH, NRCAM, DEPTOR, CTSD, HSPA1A, CDKN1A, BIK, PTK2B, MGLL, KLK5, ZMAT3, SMURF2, RAB11FIP1, F2RL1, FHL2, EEF1D, PHLDA2, PUF60, NEAT1,
RRAGC, RABGGTB, TGFA, FOXD1, SLC12A2, SLC30A1, HSPH1, ATP2B1, TSC22D2, CUX1, GAS6, PPP1R16B, MT1X, CXCL8, KRT7, CITED2, IGLL1, IFI27, STC2, ARMCX3, MT1G, PERP, TNFRSF10B, S100A12, GNA11,
POLG2, DPP8, H2BC5, TGFBR2, DUSP4, TIMM22, JMJD6, SOX4, CTTN, CRK, SCGB1D2, ZBED2, S100A8, TNFAIP3, ITGA6, CCNG2, PABPC4, MT1F, APOD, ISG20, HSPA2, ANKRD12, SYT1, CHIC2, BRD2,
SNAI2, ENC1, ASRGL1, BAG3, HTRA1, AMOTL2, CXCL5, ANKRD11, EGR1, GPX7, CCN2, DUSP11, MBD2, PEG10, MYB, NPIPB3, ELANE, SUSD6, HOXC6, SNAPC1, SERPINE1, TFPI2, PRSS23, MYC, MID1,
ARL4A, RPS4Y1, RAP1GAP2, TNIP1, DNAJC2, PRNP, MVP, ANK3, HOMER1, MT1H, AKAP8, MYO1B, HSPB1, UPK1B, EFHD1, LAMC2, RALA, ARHGAP29, ADAMTS1, INSL3, SLC35D1, CLEC11A, THBS1, ZNF281, COBL,
PODXL, AHR, RRAGD, GADD45B, EIF2AK3, ADAM10, SLC38A1, KLF5, ZKSCAN1, MIR22HG, TPM1, BMP6, PELI1, UGT2B28, SGK1, CYFIP2, TOX3, MFAP3L, RSL1D1, H1-2, TAC1, ERBB4, VAMP8, SQSTM1, RFTN1,
RNF7, AZU1, OSR2, MPO, ZBTB10, THSD7A, RASGRP1, ELF1, GNL2, PDLIM1, CARD10, KRT14, BRD4, SMAD7, ATP5MJ, LAMA3, ASAP2, TIPARP, H2BC12, PHIP, KLHL24, HOMER3, AKIRIN1, GSR, GABRP,
SERPINB7, GPR137B, AKAP8L, EIF5, BAD, LTBP2, DDIT3, DDX3Y, PITX3, MAFG, AOX1, SPATA20, MRPL18, QPRT, ITPRID2, MAB21L1, NFKBIA, CSPP1, RAB29, PMAIP1, CCNA2, IL6R, RBMS1, IL18, ZYX,
ITGB4, BHLHE41, GRAMD2B, RIPK2, PAWR, NAV3, RNF6, CLU, PDGFC, CAPN3, STC1, IFRD1, AKAP12, ZNF195, INHBA, YPEL5, NPC1, TAP1, IGF2BP2, RTCA, ZNF654, PRTN3, ANXA4, S100A11

Decreased expression (249):
A2M, GNAS, SCD, KIF20A, SPARC, TMSB15A, GOLM1, ARG2, SORD, FASN, DPYSL3, PGD, LUM, LYZ, BIRC5, CEP15, TM9SF3, IMPA2, NUSAP1, GLO1, CCNB1, RGS5, ID1, SFTPA2, IGFBP5,
NCAPD3, COLEC12, SELENOP, INSIG1, CIT, NELL2, DCXR, SPARCL1, LMO3, NTS, ENO2, TRMT5, FOXM1, RNASEH2A, FXYD6, ZDHHC6, AQP3, TIMELESS, NQO2, PRIM1, SOX11, PSIP1, FHL1, PCSK1, JCHAIN,
DLGAP5, RTN1, PGAM1, DEK, SIRT3, GRIA2, UNC13B, WNT5A, HOPX, SMCO4, NAE1, GSTA4, ARL6IP1, POLE2, CXCL14, MTARC1, NPY, COL5A2, NDFIP1, LGALS13, DUOX2, LDB2, TPX2, OIP5, FANCG,
ELOVL6, CD99, SERPINA1, PCYOX1L, CCR5, PLA2G2A, TNS1, HPF1, ASF1B, CHEK2, FMO2, FOXF1, MAP3K5, P3H2, GIMAP4, HMGN2, CCNF, CPE, ACAT2, STON1, NBL1, FGFR3, TCEAL9, NEK2, AKAP7,
CPVL, ANO10, RMI1, BMPR1A, CEP55, CENPF, BEX3, CDCA4, DNMT3B, GINS1, DUT, IDH1, CBR3, CHKB, COQ8A, SRGN, PSRC1, TK1, MPP1, DHRS11, ACP6, DHCR24, DES, EIF2AK2, KIF15,
HMGB2, PIP4K2B, CDK2, ACSL5, FBLN1, RPA3, RNASE6, CD74, CPB1, TOP2A, NUP85, CENPU, GOT2, LMNB1, ANOS1, ALOX5, MARCKSL1, TMEM106C, COQ2, ALDH2, RAB13, HMMR, KRT18, RPN2, KIF11,
NCAPD2, MACROH2A2, KCNK3, CD2, NMU, NT5DC2, CDCA3, HLA-DPA1, NCAPG2, FGL2, UNG, TUBA1A, MELK, CETN2, PCMTD2, SNX10, RAPSN, HSD17B4, SIDT2, NEMP1, GINS2, APLP2, SLC37A4, SLC16A1, ALDH3A2,
KLHDC3, AARS1, LIG1, KIF4A, CADM1, ASPN, ELOVL5, ID4, SFTPC, SDC2, PRUNE2, SUB1, NR2F1, COL6A2, ACP3, ALDOC, TAF15, ASPM, MCM5, NEIL3, PITX1, MYBL2, AURKB, LAPTM5, NID1,
TM7SF2, CUX2, PCGF2, EGR2, HILPDA, RHOA, TUBB2A, PRC1, EMP2, ALDH3A1, RPS6KA1, COL1A2, FADS1, ABCA8, SRD5A1, HADHA, TYRO3, PPP3CB, TMEM165, SEPTIN6, TROAP, CA9, PRDX2, SEPTIN10, PHGDH,
NEFH, GSTT2, SUOX, CD40, NINL, NUCKS1, MFAP4, GAL, PTTG1, PAFAH1B3, TMEM14A, ECI2, PGGHG, RALB, SV2A, RNF130, PLN, CD320, PER3, SORBS1, DHFR, PSME3IP1, DPAGT1, HYOU1

Gene list: RRP15
ribosomal RNA processing 15 homolog (S. cerevisiae). This gene encodes a protein that co-purifies with human nucleoli. A similar protein in budding yeast is a component of pre-60S ribosomal particles, and is required for the early maturation steps of the 60S subunit. [provided by RefSeq, Jul 2008] (NCBI Entrez Gene Database, 51018)
Link: https://ncbi.nlm.nih.gov/gene/51018
